# VCAN

Organism: Homo sapiens
Source: Harmonizome dataset CM4AI KOLF21J CRISPRi Gene Perturbation Atlas
Set type: gene perturbation
Association: gene-gene perturbation associations by differential expression of gene A following perturbation of gene B
Measurement: gene expression by RNA-seq

versican. This gene is a member of the aggrecan/versican proteoglycan family. The protein encoded is a large chondroitin sulfate proteoglycan and is a major component of the extracellular matrix. This protein is involved in cell adhesion, proliferation, proliferation, migration and angiogenesis and plays a central role in tissue morphogenesis and maintenance. Mutations in this gene are the cause of Wagner syndrome type 1. Multiple transcript variants encoding different isoforms have been found for this gene. [provided by RefSeq, Aug 2009] (NCBI Entrez Gene Database, 1462)

Increased expression (262):
C1orf162, SCG2, DUXB, ANKRD22, CABP4, CYP2E1, TEX13A, CRB1, PRSS41, GFRA4, PCDHB8, GJB3, VWA5B2, CDH5, C10orf67, CHRD, ELAVL4, FER1L6, GPR75, TMPRSS11F, TMPRSS11A, CD6, ZACN, LILRA2, SELPLG,
PDE7B, PAX7, ASB12, S100A5, NPIPA8, LBX2, MMP20, MPO, MYO1G, CLCN1, SP9, HIC1, SLC22A9, PRDM8, TCP11, DPPA3, GABRA4, SP7, RFPL2, GCKR, GUCY2F, PCDH8, CACNG1, TDRD1, TMEM72,
MOGAT3, KCNE4, GPAT2, OR1R1, H2AC1, PPDPFL, H2BW1, TBXT, SMIM38, HTD2, GNGT2, ERVW-1, HAO2, ARX, PLG, LY6L, SERTM2, SPMIP10, OR2I1, DNAAF19, TBC1D3I, FAM240A, NPIPA6, LOC124904542, SMIM45,
SPAAR, H3-7, OR52P1, FRG2C, PLCZ1, C20orf202, TIMD4, PGA5, C7orf57, GJD4, MYOT, OR2L2, CREB3L3, KCNT1, C1QTNF9, TBX3, OVOL3, PLEK2, FRK, SLC2A5, APOBEC3A, APOBEC3H, ADRB1, PAPOLB, TSPAN8,
LY6K, ABCA9, OR7D2, RNF183, PNPLA1, HAPLN2, OXGR1, TMIGD2, MC5R, STMND1, PCDH12, EPX, NLRP14, SLITRK1, CYP2C19, ZBED6, ALOX15B, C20orf144, UTS2R, SLC28A1, SCNN1D, C10orf90, PADI6, RAD51AP2, OR13A1,
TTLL10, OR56A3, CLIC5, KCNK9, LRRC43, ITGBL1, NPIPB15, BTNL9, PAG1, ARR3, SCML4, C2orf66, CEACAM16, TBC1D10C, CD177, LAIR1, NR5A1, PPP1R3G, SLC38A3, TMPPE, MNX1, PCDHGA12, ABRA, CLCF1, TDO2,
GJC2, CYP17A1, GOLGA8M, SMCO3, SGCG, ICAM2, LY6G6C, ADAM29, SPAG8, TAS2R43, PRH2, TMEM31, AOC1, ZNF112, KIAA1549L, COX8A, SLC22A31, HMX2, UAP1L1, ARSI, LIN37, PPP1CC, EGR1, TMEM163, ZNF268,
ACSL1, UBE2L6, DOLK, HINT2, CAPN13, SLX9, ALX1, OCIAD2, DUSP6, TRA2A, PECR, PDK4, MSLN, CTIF, TMC1, GGT1, TMEFF2, INHBE, C2orf92, ASAP2, ERCC2, SORBS3, PZP, MAP3K7CL, RXRA,
RSF1, ECT2L, CDH2, TC2N, TMED9, SNX6, SRM, SCAMP4, MDH2, BIVM, TMSB10, KIRREL3, NTSR1, GABPB1, ITGB8, CCDC163, CKLF, FAM110D, SLC44A4, MAFA, NCAN, IL4I1, ZNF547, RGPD1, ARL11,
AOAH, FAAH, BTBD6, DDHD2, PAN3, ELAPOR2, TTPAL, THAP8, SULT1C2, PFKFB3, RFLNB, UNC13A, GATB, MINPP1, ZMIZ2, KYAT3, EIF4A1, PICK1, FANCD2OS, SPG7, PSMC2, MISFA, ERGIC1, GIGYF1, BCAN,
OLFM2, RHOH, ACAA1, RPS8, COPB2, ALG13, PRKD1, RFNG, GALNT14, HLA-DOB, SYN1, GUCY1A2

Decreased expression (118):
- RHOV (ras homolog family member V)
- ADH6 (alcohol dehydrogenase 6 (class V))
- FES (FES proto-oncogene, tyrosine kinase)
- BECN1 (beclin 1)
- CSRP1 (cysteine and glycine rich protein 1)
- RBM44 (RNA binding motif protein 44)
- PPCS (phosphopantothenoylcysteine synthetase)
- MMD2 (monocyte to macrophage differentiation associated 2)
- NBPF26 (NBPF member 26)
- VCAN (versican)
- KCNQ4 (potassium voltage-gated channel subfamily Q member 4)
- IGFBP3 (insulin like growth factor binding protein 3)
- KDR (kinase insert domain receptor)
- CD38 (CD38 molecule)
- CPO (carboxypeptidase O)
- BCAS1 (brain enriched myelin associated protein 1)
- C1orf53 (chromosome 1 open reading frame 53)
- CFAP119 (cilia and flagella associated protein 119)
- LHX1 (LIM homeobox 1)
- GYS2 (glycogen synthase 2)
- RAG1 (recombination activating 1)
- BNC1 (basonuclin zinc finger protein 1)
- NPIPB8 (nuclear pore complex interacting protein family member B8)
- KLRF1 (killer cell lectin like receptor F1)
- AMBP (alpha-1-microglobulin/bikunin precursor)
- HES4 (hes family bHLH transcription factor 4)
- TNC (tenascin C)
- SLC39A4 (solute carrier family 39 member 4)
- DPRX (divergent-paired related homeobox)
- GABRR1 (gamma-aminobutyric acid type A receptor subunit rho1)
- C17orf113 (chromosome 17 open reading frame 113)
- RANBP3L (RAN binding protein 3 like)
- IRGM (immunity related GTPase M)
- OAZ3 (ornithine decarboxylase antizyme 3)
- CNGB3 (cyclic nucleotide gated channel subunit beta 3)
- LDLRAD2 (low density lipoprotein receptor class A domain containing 2)
- ACSM6 (acyl-CoA synthetase medium chain family member 6)
- ZNF17 (zinc finger protein 17)
- PITPNM3 (PITPNM family member 3)
- PARP9 (poly(ADP-ribose) polymerase family member 9)
- SEC22A (SEC22 homolog A, vesicle trafficking protein)
- KLHL27 (kelch like family member 27)
- LRCH1 (leucine rich repeats and calponin homology domain containing 1)
- CCAR1 (cell division cycle and apoptosis regulator 1)
- PRRT2 (proline rich transmembrane protein 2)
- CHD4 (chromodomain helicase DNA binding protein 4)
- DDX3X (DEAD-box helicase 3 X-linked)
- TPRG1 (tumor protein p63 regulated 1)
- ZNF311 (zinc finger protein 311)
- METTL1 (methyltransferase 1, tRNA methylguanosine)
- POU3F4 (POU class 3 homeobox 4)
- ARPC4 (actin related protein 2/3 complex subunit 4)
- FAM135A (family with sequence similarity 135 member A)
- TAF11 (TATA-box binding protein associated factor 11)
- ZNF8 (zinc finger protein 8)
- SERPING1 (serpin family G member 1)
- LCAT (lecithin-cholesterol acyltransferase)
- PGD (phosphogluconate dehydrogenase)
- PCDHA6 (protocadherin alpha 6)
- SPRING1 (SREBF pathway regulator in golgi 1)
- ZCCHC8 (zinc finger CCHC-type containing 8)
- NOP14 (NOP14 nucleolar protein)
- COMMD9 (COMM domain containing 9)
- RFX5 (regulatory factor X5)
- TCP10L (t-complex 10 like)
- GABBR1 (gamma-aminobutyric acid type B receptor subunit 1)
- CIP2A (cellular inhibitor of PP2A)
- ATCAY (ATCAY kinesin light chain interacting caytaxin)
- WDR43 (WD repeat domain 43)
- TRNAU1AP (tRNA selenocysteine 1 associated protein 1)
- UBE2V1 (ubiquitin conjugating enzyme E2 V1)
- PRKRIP1 (PRKR interacting protein 1)
- MUC4 (mucin 4, cell surface associated)
- SOX9 (SRY-box transcription factor 9)
- CHRM2 (cholinergic receptor muscarinic 2)
- H2AC21 (H2A clustered histone 21)
- ITGB4 (integrin subunit beta 4)
- RAB27A (RAB27A, member RAS oncogene family)
- IL18 (interleukin 18)
- TMED6 (transmembrane p24 trafficking protein 6)
- YWHAB (tyrosine 3-monooxygenase/tryptophan 5-monooxygenase activation protein beta)
- BTRC (beta-transducin repeat containing E3 ubiquitin protein ligase)
- RTL8B (retrotransposon Gag like 8B)
- CATSPERE (catsper channel auxiliary subunit epsilon)
- NEK6 (NIMA related kinase 6)
- LIMD1 (LIM domain containing 1)
- KLRG2 (killer cell lectin like receptor G2)
- WASHC2C (WASH complex subunit 2C)
- FEZF1 (FEZ family zinc finger 1)
- SYNCRIP (synaptotagmin binding cytoplasmic RNA interacting protein)
- SHANK3 (SH3 and multiple ankyrin repeat domains 3)
- CPE (carboxypeptidase E)
- CHAMP1 (chromosome alignment maintaining phosphoprotein 1)
- CDKAL1 (CDKAL1 threonylcarbamoyladenosine tRNA methylthiotransferase)
- TCF4 (transcription factor 4)
- TOP3A (DNA topoisomerase III alpha)
- CDK6 (cyclin dependent kinase 6)
- NKAPD1 (NKAP domain containing 1)
- NIFK (nucleolar protein interacting with the FHA domain of MKI67)
- PSEN1 (presenilin 1)
- DTL (denticleless E3 ubiquitin protein ligase adapter)
- CWF19L2 (CWF19 like cell cycle control factor 2)
- ACACA (acetyl-CoA carboxylase alpha)
- SCAPER (S-phase cyclin A associated protein in the ER)
- PHF6 (PHD finger protein 6)
- ALG1 (ALG1 chitobiosyldiphosphodolichol beta-mannosyltransferase)
- CTU2 (cytosolic thiouridylase subunit 2)
- CBLB (Cbl proto-oncogene B)
- SMIM20 (small integral membrane protein 20)
- HIF1A (hypoxia inducible factor 1 subunit alpha)
- LIN7B (lin-7 cell polarity scaffold B)
- NIPA1 (NIPA magnesium transporter 1)
- TEAD1 (TEA domain transcription factor 1)
- TBL3 (transducin beta like 3)
- DARS2 (aspartyl-tRNA synthetase 2, mitochondrial)
- EXOSC3 (exosome component 3)
- ZNRF1 (zinc and ring finger 1)
- IFFO2 (intermediate filament family orphan 2)
